CPC006 LOVO 6H-bay 11-7821-10.0
Homo sapiens, Enrichr library LINCS L1000 Chem Pert

Set type: genes differentially expressed after treatment with a drug or compound
Resource: https://clue.io/

Up-regulated or higher (102):
- ABCA6 (ATP binding cassette subfamily A member 6)
- CD81 (CD81 molecule)
- ALDOB (aldolase, fructose-bisphosphate B)
- NOX5 (NADPH oxidase 5)
- AMDHD2 (amidohydrolase domain containing 2)
- ABCA5 (ATP binding cassette subfamily A member 5)
- DNAI2 (dynein axonemal intermediate chain 2)
- EPS8 (EGFR pathway substrate 8, signaling adaptor)
- POLD4 (DNA polymerase delta 4, accessory subunit)
- AVEN (apoptosis and caspase activation inhibitor)
- BNC2 (basonuclin zinc finger protein 2)
- CCDC59 (coiled-coil domain containing 59)
- NOX4 (NADPH oxidase 4)
- NR0B2 (nuclear receptor subfamily 0 group B member 2)
- CD44 (CD44 molecule (IN blood group))
- NPBWR2 (neuropeptides B and W receptor 2)
- HSPH1 (heat shock protein family H (Hsp110) member 1)
- AK2 (adenylate kinase 2)
- NREP (neuronal regeneration related protein)
- IGHM (immunoglobulin heavy constant mu)
- MAU2 (MAU2 sister chromatid cohesion factor)
- JMJD7 (jumonji domain containing 7)
- PRY (PTPN13 like Y-linked)
- C6orf62 (chromosome 6 open reading frame 62)
- TBC1D1 (TBC1 domain family member 1)
- B9D2 (B9 domain containing 2)
- MOG (myelin oligodendrocyte glycoprotein)
- ERGIC3 (ERGIC and golgi 3)
- CREB1 (cAMP responsive element binding protein 1)
- HLTF (helicase like transcription factor)
- TCF12 (transcription factor 12)
- CLN8 (CLN8 transmembrane ER and ERGIC protein)
- ITGB3 (integrin subunit beta 3)
- ERAP1 (endoplasmic reticulum aminopeptidase 1)
- PNLIPRP2 (pancreatic lipase related protein 2 (gene/pseudogene))
- EIF4B (eukaryotic translation initiation factor 4B)
- C5 (complement C5)
- HSP90B1 (heat shock protein 90 beta family member 1)
- DSG2 (desmoglein 2)
- HEBP1 (heme binding protein 1)
- CAPZA2 (capping actin protein of muscle Z-line subunit alpha 2)
- CEP104 (centrosomal protein 104)
- B3GALT1 (beta-1,3-galactosyltransferase 1)
- COLGALT2 (collagen beta(1-O)galactosyltransferase 2)
- NR2F6 (nuclear receptor subfamily 2 group F member 6)
- LST1 (leukocyte specific transcript 1)
- NRG1 (neuregulin 1)
- CCKAR (cholecystokinin A receptor)
- IL17RC (interleukin 17 receptor C)
- ATP6V0C (ATPase H+ transporting V0 subunit c)
- PTK2B (protein tyrosine kinase 2 beta)
- DERA (deoxyribose-phosphate aldolase)
- ELF5 (E74 like ETS transcription factor 5)
- APEH (acylaminoacyl-peptide hydrolase)
- ANK1 (ankyrin 1)
- ENSA (endosulfine alpha)
- CORO1A (coronin 1A)
- PHGDH (phosphoglycerate dehydrogenase)
- ST3GAL6 (ST3 beta-galactoside alpha-2,3-sialyltransferase 6)
- CLU (clusterin)
- ADH5 (alcohol dehydrogenase 5 (class III), chi polypeptide)
- NFIB (nuclear factor I B)
- PMP22 (peripheral myelin protein 22)
- CCDC144A (coiled-coil domain containing 144A)
- ANKRD12 (ankyrin repeat domain 12)
- DNTTIP2 (deoxynucleotidyltransferase terminal interacting protein 2)
- KIAA0509
- CALU (calumenin)
- PRCP (prolylcarboxypeptidase)
- CEP97 (centrosomal protein 97)
- AAK1 (AP2 associated kinase 1)
- KCNA10 (potassium voltage-gated channel subfamily A member 10)
- HLF (HLF transcription factor, PAR bZIP family member)
- P2RY13 (purinergic receptor P2Y13)
- HNF4G (hepatocyte nuclear factor 4 gamma)
- SH3BP5 (SH3 domain binding protein 5)
- AOX1 (aldehyde oxidase 1)
- PCLAF (PCNA clamp associated factor)
- MIA2 (MIA SH3 domain ER export factor 2)
- ITGB5 (integrin subunit beta 5)
- KDM4A (lysine demethylase 4A)
- AHCYL2 (adenosylhomocysteinase like 2)
- ACAA2 (acetyl-CoA acyltransferase 2)
- IDH1 (isocitrate dehydrogenase (NADP(+)) 1)
- EP300 (EP300 lysine acetyltransferase)
- ERG (ETS transcription factor ERG)
- RARB (retinoic acid receptor beta)
- KAT7 (lysine acetyltransferase 7)
- C11orf71 (chromosome 11 open reading frame 71)
- XK (X-linked Kx blood group antigen, Kell and VPS13A binding protein)
- CEP68 (centrosomal protein 68)
- DICER1 (dicer 1, ribonuclease III)
- STX1A (syntaxin 1A)
- ZNF586 (zinc finger protein 586)
- NR0B1 (nuclear receptor subfamily 0 group B member 1)
- PMPCA (peptidase, mitochondrial processing subunit alpha)
- NPM1 (nucleophosmin 1)
- KHDRBS3 (KH RNA binding domain containing, signal transduction associated 3)
- AURKA (aurora kinase A)
- CPS1 (carbamoyl-phosphate synthase 1)
- MELK (maternal embryonic leucine zipper kinase)
- CLN3 (CLN3 lysosomal/endosomal transmembrane protein, battenin)

Down-regulated or lower (50):
ADI1, ADK, ADM, ADRB3, ALDH4A1, ALX3, ATP2C1, ATRX, ATXN7L1, B4GALT1, BAMBI, BBS10, BLK, BRD4, BUB1, CDK10, CMPK1, CPNE3, CRYZ, CTTN, DLGAP1, DNAH3, EBP, EYA2, FAM222B,
FOXG1, FPGS, HPRT1, ID2, INF2, ING1, KAZN, LDB3, MACF1, MAPKAPK2, MYDGF, NIPSNAP1, NOL3, NRSN2, PPP1R17, PTK2, RAB11FIP2, RASGRF1, RBM6, RPL18, STAT5B, TJP1, ZNF821, ZNF83, ZNF862
